LPA (1µM) for 45min GSE56265 mcf7:222
Homo sapiens, Enrichr library MCF7 Perturbations from GEO

Study: GSE56265
Set type: genes differentially expressed in MCF7 cells after a perturbation
Resource: http://www.ncbi.nlm.nih.gov/geo/

Up-regulated or higher (341):
ABRACL, ACKR3, ACTL6A, ACYP1, AMD1, AMIGO2, AMOTL2, ANXA2, ANXA2P2, ARL4A, ARRDC3, ATF4, ATOX1, ATP1B1, ATP1B3, ATP5F1E, ATP5ME, ATP5MG, ATP5MJ, ATP5MK, ATP5PF, ATP6AP1, ATP6V0C, ATP6V1G1, B2M,
BAMBI, BCAS2, BOD1, BRK1, BTF3, BTG1, BZW1, C11orf58, C12orf75, C19orf53, CAPZA1, CBX3, CBX4, CCN1, CCN2, CCNH, CD164, CDKN1B, CEP15, CHCHD1, CHCHD2, CITED2, CKLF, CKS2, CMC1,
CMC2, CNIH1, CNIH4, COMMD8, COPZ1, COX4I1, COX7A2, COX7B, COXFA4, CSRP1, CTSH, CYCS, CYSTM1, DCAF6, DCPH1, DDX5, DKK1, DNMT1, DOLPP1, DPM1, DSTN, DUSP1, DUT, DYNLL1, EAF1,
ECH1, EEF1A1P9, EEF1B2, EEF1E1, EFNA1, EGR1, EGR3, EID1, EIF1AX, EIF1B, EIF3M, ELOC, EMC2, EMC7, ENOPH1, ERH, ERRFI1, ESF1, ETFA, FIS1, FOS, FTH1P5, FUNDC2, GABARAP, GABARAPL2,
GADD45B, GATA3, GBE1, GGH, GMNN, GNG10, GNG5, GPNMB, GPRC5A, GPX4, GTF2H2, H1-2, H2AC19, H2AZ1, H2BC12, H2BC6, H2BC9, HACD2, HIF1A, HIGD1A, HIGD2A, HLA-A, HMGN3, HSBP1, HSPA13,
HSPE1, ID1, ID3, IER2, IER3, IER5, IRF2BPL, IRS1, ISCU, ISOC1, ITFG1, ITGAV, JUN, KGD4, KLF10, KLF6, KRT10, LAMP2, LAMTOR1, LAMTOR3, LAMTOR5, LAPTM4A, LOC100129361, LOC645722, LOC728825,
LSM1, LSM5, LYRM1, MAL2, MEAF6, METRNL, MGST1, MICU2, MIR21, MIR4435-2HG, MMADHC, MOAP1, MORF4, MORF4L1, MPZL2, MRPL32, MRPL33, MRPL9, MRPS30, MT-CO3, MT1HL1, MTCH1, MYADM, MYL12A, MYL12B,
NAA20, NCKAP1, NDUFA1, NDUFA3, NDUFA6, NDUFAB1, NDUFB1, NDUFB5, NEU1, NMD3, NPC2, NPY1R, NQO1, NR2F2, NR4A2, NT5C2, OAZ1, OST4, OSTC, PARD6B, PCMT1, PCNA, PCP4, PDCD10, PFDN4,
PFDN5, PFN1, PKIB, PLK2, POLR2K, PPA1, PPP1R15B, PPT1, PRDX1, PRDX4, PRNP, PRR13, PSMA4, PTMAP5, PTP4A1, PTRH2, RAB10, RAB1A, RAB6A, RAB9A, RAD23B, RAMAC, RAP1B, RBM4, RDH11,
REEP5, RNASEK, RNF149, RPA3, RPL11, RPL22, RPL22L1, RPL26, RPL27, RPL36AL, RPL38, RPL5, RPL6, RPN1, RPS14P3, RPS2, RPS25, RPS26, RPS27, RPS29, RPS7, RPS8, RSL24D1, RTN4, S100A11,
S100P, SAT1, SDC4, SDCBP, SEC23B, SEC61G, SEC62, SELENOF, SERINC1, SERINC5, SERTAD1, SERTAD3, SF3B5, SH3BGRL, SKA2, SKP1, SLC19A2, SLC3A2, SLC6A14, SMIM14, SMIM26, SMN2, SNHG8, SNRPA1, SNRPB2,
SNRPD2, SNRPD3, SNRPE, SNRPG, SNX3, SPIN4, SPTSSA, SRP19, SRP9, SSR2, SSR3, SSR4, SUB1, SUCO, SUMO1, SUMO2, SUMO4, SYPL1, TAF7, TAF9, TAGLN2, TALDO1, TBCA, TCEAL1, TCEAL4,
TFF1, TFPT, TMBIM6, TMEM126A, TMEM14C, TMSB4X, TNFRSF12A, TOB1, TOMM20, TOMM5, TOMM7, TRIAP1, TSPAN13, TUBA1A, TUBB2A, TUFT1, TXN, UBA2, UBE2A, UBL5, UBQLN1, UBQLN2, UGDH, UQCR10, UQCR11,
UQCRB, USP32P2, VKORC1, VMP1, WDR82, XBP1, XPO1, YWHAE, YWHAG, ZFAS1, ZFP36, ZNF217, ZNF367, ZNF721, ZNG1A, ZNG1F

Down-regulated or lower (259):
ACADVL, ACTB, ACTG1, ADAR, ADIPOR2, ADRM1, AHSA1, ALDOA, ALYREF, AMZ2, AP2M1, AP2S1, AP3S1, APEX1, ARF1, ARL6IP1, ARPC1A, ASS1, ATIC, ATP5F1A, ATP5F1B, ATP5MF, BOLA3, BRIP1, BUB1B,
BUB3, CCNG1, CCT2, CCT3, CCT4, CCT5, CCT7, CD63, CD81, CDK5RAP3, CDV3, CEBPB, CELSR2, CERS2, CFL1, CLTC, COX6C, CPNE3, CPSF7, CS, CUTA, DAP3, DBI, DDIT4, DDX1,
DDX39A, DEK, DHCR24, DHCR7, DHX40, DYNC2I2, ECHS1, EEF1A1, EEF1G, EEF2, EIF2S2, EIF3CL, EIF3H, EIF4A1, EMP2, ENO1, EVL, FBL, FBP1, FEN1, FIBP, GAPDH, GARS1, GATD3, GDI2,
GFRA1, GPI, GTF3A, H3-3B, H3P6, H4C3, HDAC1, HEXB, HMGB2, HMGB3, HMGN2, HNRNPA1P10, HSP90AA1, HSP90AB1, HSP90B1, HSPA5, HSPA8, HSPB1, HSPD1, HUWE1, IARS1, IDH1, IDH2, IDI1, IFITM2,
IMPDH2, IRX3, KANSL2, KPNA2, KRT18, KRT19, KRT8, LAP3, LDHA, LINC00052, LPCAT1, MAPK6, MGP, MIR1244-3, MLPH, MRPL3, MRPS34, MT-ATP6, MT-CO2, MT-ND2, MTMR4, MYO5C, NACA, NAE1, NBPF11,
NBPF14, NBPF15, NBPF9, NDUFB9, NELFCD, NHP2, NME1, NME1-NME2, NOL11, NONO, NOP58, NORAD, NPIPB5, NPTN, NRCAM, PABPC1, PABPC3, PABPC4, PEBP1, PFKP, PFN2, PGRMC1, PHB2, PIM3, PKD1P1,
PNPT1, PNRC2, POLE3, PPIA, PRC1, PRICKLE2, PRPF8, PSMA1, PSMB4, PSMB7, PSMC1, PSMC5, PSMD4, PSMD6, PTDSS1, PTGES3, PTP4A2, QARS, RAB31, RAC1, RACK1, RAN, RARS1, RHOA, RPL10A,
RPL12, RPL13, RPL13A, RPL13AP6, RPL14, RPL23A, RPL27A, RPL28, RPL3, RPL30, RPL32, RPL34, RPL35, RPL36A, RPL37A, RPL39, RPL4, RPL41, RPL8, RPLP0, RPLP1, RPN2, RPS14, RPS15, RPS16,
RPS17, RPS18, RPS19, RPS20, RPS24, RPS28, RPS3A, RPS4X, RPS6, RPSA, RRM2, RTRAF, S100A10, SCD, SEC13, SEPHS2, SERPINA3, SFXN2, SLC25A3, SLC25A5, SLC38A1, SLC39A6, SLIRP, SNHG6, SNRPA,
SPINT2, SRSF1, SRSF2, SRSF3, SRSF5, SRSF6, STARD7, STIP1, STRA13, STT3A, STUB1, SULF2, SYTL2, TMED2, TMEM64, TOP1, TPD52L1, TPI1, TPT1, TRIP13, TST, TUBA1B, TUBA1C, TUBB, TUFM,
TYMS, UBC, UQCRC2, XRCC5, XRCC6, YBX1, YWHAB, YWHAZ, ZWINT
